Diap3 Dia2 Knock-Down Marrow-Derived GSE122641 1
Mus musculus, Enrichr library RNAseq Automatic GEO Signatures Mouse

Study: GSE122641
Set type: genes differentially expressed between conditions of a GEO RNA-seq study

Up-regulated or higher (250):
2410002F23Rik, Aacs, Abhd17c, Acadm, Acsbg1, Acsl4, Adam19, Adgrg2, Adgrg6, Afdn, Agt, Ahcyl1, Alas1, Aldh1a2, Ankrd27, Apaf1, Apbb1ip, Por, Arid3a, Arpc1a, Atp5pb, Atp6v0a1, Atp6v1b2, Atp6v1c1, Avpr1a,
B4galt3, Bach1, BC023829, Bltp3b, Ca8, Cbx5, Ccdc137, Cela1, Celf1, Cetn2, Cflar, Chst2, Cipc, Clcn5, Cldn15, Cmtm3, Copz1, Ctr9, Dcbld2, Dcp2, Dennd1b, Deptor, Diaph3, Dnaaf9, Dnajc27,
Efhd2, Eif4a1, Eif4ebp2, Elf4, Entpd6, Eola1, Erh, Erlin1, Ermp1, Errfi1, Esd, Esm1, Etfb, Etnk1, Ets1, Fabp4, Fam234b, Fdft1, Fem1b, Fhl2, Fnbp1l, G3bp1, G6pdx, Galnt1, Gan,
Gas2, Rgs16, Ghr, Glyr1, Gm8113, Gnpat, Gnpda1, Gpalpp1, Gpkow, Gsto1, Gtf3c6, Gzme, Hcls1, Hipk2, Hk2, Hmbox1, Hmox2, Hoxa11, Hsd11b1, Hspd1, Hsph1, Htra2, Ibtk, Ier5, Ifngr2,
Igf2bp2, Il18rap, Il1rn, Itpripl2, Krt19, Krt36, Ksr1, Lap3, Lgr6, Lhfpl2, Limd2, Lmnb1, Lrig1, Lrrk2, Lss, Ly75, Macroh2a1, Map4k4, Marcksl1, Mbnl3, Mcfd2, Mdfic, Med10, Med6, Met,
Mgat5, Midn, Mrap, Mrpl38, Mt1, Mt2, Mtcl1, Mtf1, Nck2, Nek6, Net1, Nid1, Notch4, Npm1, Nsfl1c, Ntn4, Nudt19, Nudt3, Nup58, Oacyl, Oat, Otud4, Oxsr1, Park7, Pdcd6,
Pde4b, Pdia6, Pdxk, Pgd, Pgr, Pip4k2a, Pip5k1b, Pitpnc1, Pknox2, Plagl2, Plekha3, Plscr1, Polq, Polr2m, Ppif, Prdx3, Prickle1, Prkcd, Prkce, Prl2c2, Prl2c3, Prr13, Prr14l, Ptpn5, Ptprj,
Ptprn, Qpct, Ralb, Rarb, Rbm18, Rbm47, Retreg3, Rnf125, Rpia, Rpl39l, S1pr2, S1pr3, Sar1b, Sash1, Sat1, Sccpdh, Sec22b, Serpinb9g, Wbp4, Sfxn1, Sgpl1, Spp1, Sipa1l2, Slc9a6, Snrk,
Snx5, Socs2, Sptlc2, Srxn1, Stard4, Stx3, Stxbp5, Suclg2, Sumf1, Suv39h1, Sytl5, Taldo1, Tanc1, Tbcel, Thbd, Thbs2, Tkt, Tle4, Tm4sf1, Tmed8, Tmem164, Tmem183a, Tmem86a, Tnks2, Tomm70a,
Trp53, Ttc39b, Ttc7b, Twist2, Txnrd1, Ube2f, Ube2l6, Ubfd1, Umad1, Usp12, Usp45, Vash2, Vdac2, Vps35, Wbp1l, Wdfy2, Wdr1, Wdr7, Zbtb37, Zdhhc20, Zfp697, Zmat3, Znrf2, Zpr1, Zwint

Down-regulated or lower (250):
Lrrc75b, Inhbb, Gprc5c, Selenof, Cd109, Vcam1, Serpinb8, Ddah2, Gas6, Tsc22d3, St3gal5, Npr2, Vnn1, Farp2, Slc24a3, Ube2e2, Rspo2, Man2a1, Kif26b, Postn, Lamb2, Tnc, Ndnf, Bace1, AI464131,
Rbms3, Ankrd13a, Nek9, Gja1, Cacng7, Celf5, Cspg4, Slc6a9, Reck, Galnt7, Sgcb, Tgfb3, Slc6a6, Igf1, Ece1, Timp2, Asph, Adamtsl3, Tnrc6a, Dcun1d2, H1f0, Tns3, Scara3, Runx2, Pik3ip1,
Aoc3, Col12a1, Ehd3, Dcaf11, Sack1h, Zeb1, Prrx2, Qsox2, Atp11a, Pid1, Tef, Abcc5, Ywhah, F3, Wnt10b, Mtss2, Ly6a, Eif2ak3, Rnf169, Agl, Clmp, Ltbp2, Usp15, Add3, Prnp,
Igf1r, Fstl1, Setd7, Ash1l, Edn1, Myom1, Ikbkg, Cdo1, Prss23, Cdhr1, Igdcc4, Ccn5, Ptgfrn, Dpysl3, Slc12a7, Alcam, Ahr, Tfdp2, Fam124a, Sertad4, Lgals8, Cemip, Ndrg4, H1f2, Snrnp27,
Rpgrip1l, 2900026A02Rik, Rnase4, Pltp, Fgfr2, Vldlr, Il6st, Fam234a, Adamts1, Aldh1l2, Gxylt2, Xxylt1, Syne3, Lrig3, Jph2, Ptpn14, Dkk3, Wdr48, Plxna2, Slc26a7, Adcy9, Sema3a, Lgals3, Itga11, Bmp4,
Glipr1, Exoc4, Zfyve9, Golim4, Cavin2, Arhgef28, Golm1, Eps15, Dio3, Bnip3, Svop, Fam114a1, Ppp1r21, Crls1, Smoc2, Prex2, Txnip, Ly6c1, Anapc5, Scrn1, Samd8, Plscr3, Adrb2, Csgalnact1, Cask,
Lmo7, Col11a1, Fam8a1, Adamts12, Anxa8, Pdzd4, Atp1b1, Ccdc80, Tnfrsf11b, Gdf11, Arl6ip5, Hyou1, FUT10, Ctxnd1, Fhl1, Heg1, Lage3, Col2a1, Rpsa, Syt13, Efnb1, Angptl2, Igfbp4, Uggt1, Itga1,
Mylk, Dag1, Serpinb1a, Mylip, Tln2, Septin2, Tk2, Mmp11, Timp3, Islr, Slc26a2, Slc66a3, Nelfb, Arfgap3, Adh7, Lgr4, Ccn4, Fas, Pkd1, Rflnb, Synm, Vps8, Poglut3, Sorbs2, Fst,
R3hdm2, Nrp2, Cd248, Nid2, Pappa, Tmed9, Lifr, Ckmt1, Col5a3, Sned1, Grb10, Slit2, Htr1b, Kirrel1, Ephb2, Bcl2, Ca3, Cd80, Rtf1, Chmp3, Ptprd, P4ha1, Pdpn, Klf4, Plag1,
Cys1, Loxl4, Pcdh18, Cercam, Naaa, Nrp1, Ankrd29, Cmtm4, Trappc2, Col8a1, Taok3, Sh3pxd2a, Cdk16, Fbn1, Ddr2, 2510009E07Rik, Fzd1, BC025446, Mmp2, Clec11a, Thbs1, Txndc16, Sike1, Fbln5, Ski
